Organism: Homo sapiens
Source: Enrichr library Disease Perturbations from GEO
Set type: genes differentially expressed in disease samples or models against controls
Resource: http://www.ncbi.nlm.nih.gov/geo/

Up-regulated or higher (259):
SRSF2, PDGFRB, DHRS3, PSMA4, MT-ND4, CD55, HSPB1, HAND2-AS1, CTSK, H4C3, CKB, CALB2, RPLP0, PCBP1, CLDN10, TPT1, BPIFB1, GABRP, PCNA, RPL15, CCNI, ADD3, ADGRG2, PABPC1, ATP5F1B,
REV3L, COL15A1, SPARC, B2M, TCEAL9, ANXA2P2, HBA1, PHB2, DCPH1, LDHA, TNFSF10, RPL14, S100A10, RPS11, SLPI, H2AZ1, CXCL13, C1S, NPIPB5, KIAA0894, H3-3B, TMED6, UQCRQ, PPIL3, TCEAL3,
MT-CO1, TMSB10, SLC40A1, MMP7, TXN, THUMPD1, GTF2H2C, C9orf152, TMEM260, KPNA2, SNAI2, ATF4, PGAM1, FOLR1, HSP90AA1, MT-ATP6, RPS26, SLBP, SNRPG, SNRPB2, PSMA6, ARPC2, GPX3, NHP2, RPL22,
DNAJA1, OAT, RPL22L1, ALDH1A3, DPM1, LOC100134445, IER2, DDX5, RPS15, RPL6, ST6GALNAC1, DCN, ERH, COL6A3, HSD17B2, EIF3E, TSPAN1, LGALS1, DNAJB11, GZMA, BZW1, TMSB4X, RPL21, IER3, MARCKS,
CTNNAL1, SERPINF1, NACA, RPS3A, COL5A2, RPL5, EDNRA, AGR2, PTPRO, RPL27, NACA4P, RPL4, TGM2, PCOLCE, RSL24D1, KCTD12, RPL24, CAP1, PIGR, KLF4, RPS29, TFF3, NOTCH2NLA, EID1, S100A4,
FSTL1, KLHL13, COX6C, SOD1, HNRNPA3, CS, HLA-DRA, MT-ND3, CALM2, HBB, TBCA, RPL23, IDH1, NME1-NME2, LDHB, CLK2, DCAF6, FTL, SPARCL1, MT-ND2, PKD1P1, FABP5, FAR2P2, RPS17, MYC,
NPM1, RPS5, HSPA8, C4BPA, FOSB, SULF2, SLC25A6, MORF4L2, PTGES3, GLO1, TIMP2, LTF, COL4A1, AP2M1, PLP2, MT-CO2, RPS25, RPL27A, FAU, EIF4A1, PRXL2A, HPRT1, FTH1P5, RFLNB, EGR1,
EIF4A3, ANXA2, JUNB, LGALS3, IGHG2, CD99, GJA1, SRP14, HPGD, MORF4, NFKBIZ, ZWINT, HSPA2, NBPF15, RRM2, IGFBP2, RPS16, HSPE1, APOD, OSTC, FN1, IQGAP1, DBI, DPYSL2, FBN1,
DYNLL1, FBXO21, PARP4, RPL23A, MTPN, YBX1, PTTG1IP, PAEP, CCNL1, MUC5B, SHISA6, RPL26, RCN1, TCEAL4, RHOA, MYADM, CILP, GPNMB, RPS9, RPS12, MCCC1, RPS27, HSP90AB1, HMGN2, CDC42,
MT-CO3, FOS, NET1, RAN, CKS2, CP, PSMG1, SNX7, DEK, C1QBP, TCN1, FTH1, PAPSS1, PARK7, GOLGA6L5P, EEF1B2, RASD1, RPL37A, RPL35, SEMA5A, RPS18, LYZ, ZBTB8A, OGN, CD24,
LUM, GCSHP5, TMEM14C, SET, ADI1, NME1, CCT4, CDC42SE1, RPL9

Down-regulated or lower (341):
ACTA2, ACTB, ACTG1, ADA2, ADRA2A, AMIGO2, ANAPC4, ANKRD55, ANXA5, APCDD1, APLP2, APP, ARF5, ARFIP2, ATP1B1, ATP5F1E, ATP5MC3, ATP6AP1, ATP6V0B, ATP6V0C, ATP6V1A, ATP6V1G1, BACE2, BEX3, BHLHE40,
BSG, C12orf57, C19orf33, C1orf122, CAPNS1, CAPS, CAPZA2, CBR3, CCDC92, CCN1, CCN2, CD151, CD63, CD81, CD9, CDH1, CDIPT, CEBPD, CFL1, CHCHD10, CIRBP, CITED4, CLDN3, CNN1, COL18A1,
COL1A2, COL5A1, COL6A2, COLCA1, COX7C, CPM, CPXM1, CRIP1, CRIP2, CRISP3, CST1, CST3, CST4, CTNNA2, CTSH, CTSO, CUTA, CYFIP1, CYP26A1, DAD1, DDIT4, DDX39B, DEFB1, DEPP1, DKK1,
DLX5, DSP, DUSP2, DYNLT3, ECHS1, EEF1A1, EEF1G, EEF2, EGR3, ELAPOR1, ENPP2, ENPP3, EPCAM, EPHX1, EPS8, ERLEC1, ERP29, ERRFI1, EYA2, FAM110C, FBLN1, FHL2, FIBP, FJX1, FKBP10,
FKBP5, FLNA, FOXL2, FREM2, FXYD2, GABARAP, GABARAPL1, GADD45A, GALNT11, GAPDH, GCLC, GLUD1, GPX4, GRAMD1C, GSN, GSTM1, GSTM2, GTF2IP1, H1-0, H19, H2AC19, H2AC6, H2BC12, HERPUD1, HEY1,
HGD, HLA-A, HLA-B, HLA-C, HLA-DMB, HLA-F, HLA-G, HLA-J, HMGN3, HNRNPA1, HYOU1, ID1, ID2, ID3, ID4, IDO2, IFI27, IFNGR1, IGFBP3, IGFBP4, IGFBP6, IHH, ILK, ISOC1, ITM2B,
ITPA, IVNS1ABP, JUND, JUP, KDELR1, KHDC4, KPNB1, KRT19, LAMA5, LAMP1, LAMTOR1, LAPTM4A, LBH, LGALS3BP, LIMS3-LOC440895, LINC00520, LINC00621, LOC100288985, LOC100505584, LOC100505650, LOC100505937, LOC100510649, LOC728825, LOC729162, LRATD2,
LRRC1, LSM1, MAGED1, MALAT1, MARCKSL1, MFAP2, MIF, MMP11, MMP14, MMP26, MRFAP1, MRPS2, MSX2, MT1E, MT1F, MT1G, MT1H, MT1HL1, MT1X, MT2A, MTLN, MUC1, MYL6, MYL9, NBL1,
NCOA4, NDUFA1, NDUFA13, NDUFC2, NDUFS5, NEAT1, NFE2L1, NFKBIA, NPTN, NUS1P3, OCIAD2, OS9, OVGP1, P4HA1, P4HB, PAMR1, PAPLN, PCDHGA12, PDLIM1, PEBP1, PEG3, PERP, PFN1, PGR, PIM3,
PKDCC, PKM, PMS2P1, PNRC1, PPA1, PPDPF, PPIB, PPM1H, PRDX5, PRDX6, PRICKLE2, PRPF19, PSME1, PTGDS, PTMA, PTMAP5, PTN, PWWP3B, RAB34, RAB5B, RACK1, RAMP1, RBP1, RGL1, RNASEK,
RND3, RNF167, RPL10A, RPL13AP6, RPL3, RPL36, RPL36A, RPL39, RPL8, RPLP0P6, RPLP2, RPS13, RPS14P3, RPS19, RPS20, RPS28, RPS4X, RPS8, RPSA, RSRP1, S100A6, SCGB1D2, SCGB2A1, SCGB2A2, SDHAP2,
SEC11C, SEC61A1, SECISBP2L, SELENOW, SEPTIN9, SERINC5, SERPINA5, SERPINH1, SFRP1, SFRP4, SGPP2, SH3BGRL3, SLC18A2, SLC25A5, SLC39A14, SLC39A6, SLC47A1, SNHG19, SNRNP70, SOX17, SPINT2, SPON2, SPP1, STK24, STX18,
TAGLN, TALDO1, TAP1, TERF2IP, TFPI2, TIMMDC1, TKT, TM4SF1, TMED2, TMED9, TMEM179B, TMEM205, TMEM258, TNFRSF1A, TOB1, TOMM7, TPD52L1, TRH, TRIB2, TSPAN13, TSPAN8, TSPO, TTC8, TUBA1C, TUBB,
TUBB4B, TXNDC5, TXNIP, UBA1, UCA1, UQCRB, UQCRC1, USP53, VCAN, VIM, VMP1, VPS52, WASH3P, WFDC1, XDH, ZYX

Set: Endometriosis C0014175 human GSE6364 sample 393
Study: GSE6364
